Organism: Homo sapiens
Source: Harmonizome dataset Tahoe Therapeutics Tahoe 100M Perturbation Atlas
Set type: drug perturbation
Association: gene-drug perturbation associations by differential expression of gene following drug perturbation
Measurement: gene expression by RNA-seq

Increased expression (100):
PCLO ITGA2 HDAC9 HSP90AA1 GAPDH IGF2 ANXA1 IGFBP3 OGA BHLHE40 EPS8 AGPAT5 AKAP12 AHNAK ACTG1 NFAT5 NR6A1 COL5A2 NPSR1 FN1 ARHGAP5 LMTK2 MT2A SYNCRIP MKLN1
CDKAL1 BRIP1 ATP2B4 FAM91A1 MTR SLIT2 TNFAIP3 RNF103-CHMP3 GPHN RAPGEF2 TRIM33 HSP90AB1 EXOC4 CNKSR3 B4GALT5 PFKFB4 RPL5 CD109 RERE CXCL8 SPTBN1 KDM3B RNF24 SREK1 WLS
CADM2 FBL GBE1 SKAP1 CHMP2B USO1 LYST MCTP1 ACAP2 RSRC1 EPC1 ATXN10 SARAF WDR20 DCBLD2 AHCYL2 FGD4 PCCA RPS15 PLOD2 SERINC5 AP1G1 SFTPA2 KLF6 SERPINE2
AGTPBP1 EEF1G NAMPT PRRC2B GAREM1 ACTN4 SMAD3 TCF12 NBEA RAB5A UBE3C DNAJC5 INPP4B RYBP BCKDHB CCNI YWHAG PTTG1IP G0S2 CNOT4 NOL10 CDC42SE2 HSPG2 ZC3H13 VMP1

Decreased expression (100):
GRB10, LAMB3, ERO1A, TXNRD1, IFIT2, ASPH, ATOSA, RIGI, PICALM, DTNA, EGR1, IFIT3, KMT2C, LSAMP, ASAP1, FTL, SEMA3C, SMYD3, KRT17, FTH1, USP34, CEMIP, PARD3, F3, ZC3HAV1,
KYNU, MAML3, EXT1, P4HA1, RAI14, ANXA2, ZFAND3, CSNK1A1, MACF1, NEMF, HSP90B1, MAP4K4, TJP1, TLK1, LGALS3, TMOD3, RICTOR, CYP1B1, NIPBL, HMGA2, PTK2, TRIO, TMEM165, C6orf132, MAST4,
NPAS2, MXD1, SAMD4A, KIF13B, RIOK3, INHBA, MMAB, EPB41L5, ATP2A2, SPAG9, GNAQ, WSB1, GLCCI1, MGAT5, ZNF638, RNF149, TNFAIP8, PPP1R15A, TMSB10, SRGAP1, BRWD1, MCL1, EGLN3, RBM47, HP1BP3,
NPEPPS, EFNA5, PMAIP1, SYNE2, JUN, RCOR1, S100A11, JUP, GLS2, MYO1E, CLIP1, UBE2H, REPS1, STC1, AGAP1, OSMR, ZSWIM6, AGO2, WAC, ARIH1, ANKRD12, RAB10, NAP1L4, KIF16B, MED13

Gene list: Selinexor _NCI-H2122
Selinexor perturbation in NCI-H2122 cell line (Tahoe Therapeutics)
